Set: CPC009 MCF7 24H-BRD-K37150847-10.0
Species: Homo sapiens
Database: Enrichr library LINCS L1000 Chem Pert
Set type: genes differentially expressed after treatment with a drug or compound
Resource: https://clue.io/

Up-regulated or higher (64):
ACTL7A, ADAM23, AKR1C1, ANKRA2, APEH, ART3, ASMTL, ATG3, ATP2B3, ATP6V1D, ATP6V1E1, ATXN2L, BEX4, BMP8A, CADM4, CASP10, CCN2, CDC42, CDK1, CLN8, CRB1, DKK3, DR1, FOXM1, GNL3L,
GRM1, HTR3A, ISYNA1, ITGBL1, ITM2B, KCTD14, KDR, KIF18B, KPNB1, LOX, LSM14A, MBNL1, MRPL15, MTERF4, NFIB, NPRL3, NR0B1, NR4A1, NRG1, NYX, OTOF, PARM1, PIN1P1, PLEKHH3, PNLIPRP2,
PPP6R1, PRKX, PRPF18, PSORS1C2, RASA1, SIGLEC8, SOS2, SPICE1, SRCAP, TBC1D1, TTC23, UBR7, WFDC8, ZNF365

Down-regulated or lower (115):
ZNF148, RGS5, ATF5, RPL18, MNAT1, CIRBP, RAB4A, PGRMC1, CREB3L1, DENND3, ALOXE3, IMPDH1, NOP16, CD207, BTF3, CEP83, ABCG1, HTR5A, TPD52L2, CXCR3, COPS8, NFE2L2, CENPS, TNFRSF21, MTCL1,
RPA1, RFPL2, NSUN6, KHDC4, HGF, YME1L1, HMGCR, UFM1, INPP1, NALF2, ACAT2, TSPAN4, ZNF586, OPLAH, DRD1, PIN1, NPEPL1, CASP2, FNDC3A, PDIA3, AMELX, WASHC4, TICAM1, COASY, PPP1R14B,
FUBP1, EBF2, ME2, DPT, CASKIN2, FRZB, ADSS2, ADCY9, ATMIN, PSME3IP1, ARHGAP35, ADAM10, CD40, HADH, CISD1, STMN1, TRAPPC11, LRFN4, ATP2B2, LSR, AUP1, ACYP2, EPB41L1, SEC22B, DGCR6L,
DLEC1, FBRS, ADRB2, TMEM109, CCDC15, EDA2R, OXA1L, ABI2, BACE2, PYGL, PKLR, BLVRA, CSTF1, AP1M2, TMCO1, REEP4, ADM, RREB1, ASPM, ATG9A, COG7, TSPAN6, EBP, CCHCR1, PLXNA1,
CREBBP, RBM15B, AKAP17A, FGFR2, DOCK6, MRPS16, FFAR2, DBR1, CENPM, METRN, STX4, DDX27, CXCR1, MAP2K7, BOP1
